Organism: Homo sapiens
Source: Enrichr library RummaGEO DrugPerturbations 2025
Set type: genes differentially expressed after treatment with a drug or compound
Resource: https://rummageo.com/

Up-regulated or higher (684):
ABCA10, ABCA5, ABCA6, ABCA7, ABCC2, ABHD17A, ABLIM1, ACADVL, ACER3, ACOT13, ACSS1, ACTR1A, ADAM22, ADAMTS2, ADGRL3, ADI1, ADIRF, ADM, ADORA2A, ADTRP, AFAP1, AFF1, AGPAT2, AHI1, AK1,
AK5, AKR1C1, AKT1S1, AKT2, ALDH1A3, ALDH3A2, ALDH7A1, ALG6, ALPK1, ANKEF1, ANKRD35, ANO9, ANTXR1, ANTXR2, ANXA4, AP1M1, AP2A1, AP2M1, APLP2, APP, ARAP3, ARG2, ARHGAP12, ARHGAP5, ARHGEF28,
ARHGEF3, ARL3, ARL4A, ARL4C, ARMCX2, ARMCX3, ARMCX6, ARPC1A, ARRB1, ARRDC1, ASB9, ASF1B, ATF3, ATP1A4, ATP1B1, ATP1B3, ATP23, ATP6V0E1, B3GLCT, B3GNT8, B9D2, BABAM1, BABAM2, BACE1, BBS2,
BCAR3, BCKDHA, BCKDHB, BCL2L11, BCL6, BDH1, BEGAIN, BFSP1, BIN1, BKGD, BLACAT1, BLVRB, BMERB1, BMPR1A, BTG2, BUD31, C19orf12, C19orf33, C1orf226, C1QTNF5, C6orf89, CALM3, CAPN1, CAPN2, CARM1,
CAVIN1, CBR1, CBR3, CBR4, CCDC190, CCDC22, CCDC47, CCM2L, CCNL1, CD44, CD9, CD99, CDCP1, CDK16, CEBPA, CEBPZOS, CEMIP2, CENPT, CEP55, CHCHD1, CHMP1B, CHMP2A, CHORDC1, CHST7, CIAO2A,
CITED2, CLDN11, CLDN4, CLEC1B, CMBL, CNIH3, CNIH4, CNPY4, COL13A1, COL17A1, COL18A1, COL3A1, COL5A2, COL6A3, COLGALT1, COPB2, CORO1B, COTL1, COX6B1, COXFA4L3, CPNE7, CPT1A, CREB5, CRTAP, CSF1,
CSNK1G2, CSRNP1, CTSA, CTSC, CTSL, CUBN, CUTC, CXCL8, CYB561A3, CYB5A, CYB5B, CYBRD1, CYP27C1, DBI, DCAF6, DCDC2, DDR2, DDX39A, DEAF1, DEGS1, DENND1B, DENND5B, DEPP1, DHCR24, DHFR,
DHX32, DHX34, DNAJA4, DNAJB1, DNAJB9, DNER, DNPEP, DOCK11, DPH6, DPP9, DPYD, DSC3, DSG2, DSTN, DTYMK, DUSP12, DUSP2, DUSP3, ECSIT, EGFR, EHBP1, EIF4A2, ELL3, EMC3, EMP3,
ENC1, ENSA, ENTPD6, EPB41L2, EPHA4, EPHA7, ERAS, ERCC1, ERGIC1, ERMP1, ESYT2, ETFDH, ETV1, EVI5L, EXOC6B, FADS2, FAM107B, FAM114A1, FAM135A, FAM43A, FAM53A, FAM53C, FASN, FBH1, FBXO2,
FBXO27, FBXO33, FEZ2, FGF13, FGF5, FKBP8, FLOT2, FMNL2, FNBP1L, FOS, FOSB, FSCN1, FSTL3, FTH1, FTL, FTSJ1, FUCA2, FUT3, FUZ, FZD4, GADD45B, GALNT1, GALNT10, GALNT15, GARIN5A,
GASK1B, GBP2, GCLM, GCNT2, GCNT4, GJB4, GLB1, GLDC, GLRX2, GMNN, GMPS, GNA11, GNE, GNPDA1, GPER1, GPKOW, GPR87, GPSM2, GPX4, GRB10, GRID1, GRIPAP1, GRK5, GSPT2, GSTK1,
GTPBP6, GYG1, HAUS8, HBEGF, HBP1, HDAC6, HDGFL2, HENMT1, HERC4, HERPUD1, HES6, HEXB, HINT1, HIVEP1, HMGCR, HMOX1, HNMT, HOMER3, HOXB8, HOXB9, HPCAL1, HRNR, HSD17B4, HSD17B7, HSD3B7,
HSPA2, HSPA4L, HTRA1, HYI, ICMT, IDE, IDH1, IER2, IER5, IFIT2, IFITM1, IFITM2, IFITM3, IGF2BP3, IGSF9, IL13RA1, IL1R1, IL1R2, IMPA2, INPP5A, INSIG1, IQCJ-SCHIP1, ISG20, ISOC2, ITGB1,
ITGB4, ITPR2, ITPRIP, IVNS1ABP, JUN, KCNH8, KCNMA1, KIF20A, KLF4, KLHL21, KLHL24, KRT80, KRTAP11-1, LAMA2, LAMC1, LAMTOR5, LAPTM4A, LARP6, LDB2, LDLR, LHX1, LIFR, LMBR1, LMNTD1, LOC102724560,
LOXL2, LRIG1, LRP10, LRP3, LRRC41, LRRFIP1, LRSAM1, LSM4, LURAP1L, LYST, LZTS1, LZTS3, MAGED1, MANSC1, MAP1LC3A, MAP1LC3B, MAP2K2, MAP3K3, MAP3K6, MARCKS, MARK4, MAT2A, MCHR1, MCTP1, MDFIC,
MEIS2, MELTF, MGMT, MICOS13, MICU2, MID2, MLEC, MMRN1, MREG, MRPL33, MRPL47, MRPS11, MRPS34, MRPS6, MTCL1, MTURN, MUSK, MVP, MXD1, MXD4, MYD88, MYDGF, MYH16, MYL9, MYLIP,
MYO1E, MYO5A, NACAD, NADK, NAMPT, NAPSA, NAT8, NCEH1, NDUFA13, NDUFA2, NDUFB5, NEMP2, NFIB, NGEF, NINJ2, NKIRAS1, NLRP2B, NOG, NOSIP, NPEPL1, NQO1, NQO2, NR3C1, NRDC, NRIP3,
NSF, NTSR1, NUDT19, NUF2, OMA1, OPA3, OPTN, OSMR, OTUD5, PANX2, PCDH1, PCF11, PCYT1A, PCYT2, PDGFC, PDHA1, PDLIM5, PDZD2, PEBP1, PERP, PET100, PFDN1, PGLS, PHF10, PHGDH,
PHLDA2, PHLDB2, PIGX, PIK3R2, PIK3R3, PIM2, PINK1, PKP3, PLAU, PLBD1, PLD3, PLIN3, PLP2, PLPP1, PLTP, PNKD, PNPLA6, PNPLA8, PNRC1, PODXL, POLR3GL, PON2, PPM1H, PPP1R15A, PPP1R9A,
PQBP1, PRC1, PRDM8, PRDX2, PRDX5, PRKCI, PRMT2, PROC, PRPF38B, PRRG4, PRXL2A, PSD4, PSENEN, PSMD13, PSMD2, PSPN, PTGES, PTMS, PTPN3, PTPRF, PTX3, PXDC1, PXMP4, PYGB, QDPR,
QPCTL, RAB11FIP5, RAB17, RAB32, RAB5B, RAB5IF, RAP1GDS1, RASL11A, RASSF3, RASSF8, RBBP7, RBM3, RBMS1, RER1, RGS16, RGS2, RGS4, RGS5, RNF103, RNF103-CHMP3, RNF138, RNF157, RNF182, RPS27L, RSRC1,
RSU1, RTCA, RUFY1, S100A10, SAR1B, SBDS, SBF2, SCD, SCGB1D1, SDC4, SDCCAG8, SEC61A1, SELENOW, SEMA3A, SEMA3C, SEMA3D, SEMA4B, SERPINA3, SERPINB6, SERPINE1, SERPINF1, SERTAD1, SFRP1, SFTPA2, SFXN5,
SGK1, SH3D19, SH3KBP1, SH3TC2, SHC3, SHOX2, SIAE, SIGIRR, SIRT2, SLC16A1, SLC19A2, SLC25A25, SLC35A2, SLC35B3, SLC35E1, SLC38A1, SLC38A4, SLC47A1, SLCO4A1, SMARCA1, SMARCA2, SMIM11, SMIM14, SMIM3, SMURF2,
SMYD3, SNAI1, SOCS3, SOWAHC, SP8, SPINT2, SQSTM1, SRGN, SRPX, SRXN1, SSBP2, SSBP4, SSR3, ST3GAL5, STAMBPL1, STAP2, STAT3, STAT5A, STMN1, STMN3, STRBP, STX10, SUN1, SYAP1, SYCP2,
TAC4, TACC2, TALDO1, TARBP1, TCF7, TENT5A, TEX2, TFAP2A, TFDP1, TFE3, TFPI, TFRC, TGFBI, TGFBR3, THOP1, TIMM17B, TLE5, TM2D1, TM4SF1, TM7SF2, TM9SF4, TMBIM4, TMED4, TMEM120A, TMEM158,
TMEM179, TMEM50A, TMEM59, TNFRSF6B, TNFSF15, TNFSF9, TOB1, TPD52L1, TPM4, TPRG1, TRAPPC3, TRIB1, TRIOBP, TSEN34, TSPAN1, TTYH3, TUBB2A, TUBB2B, TUBB3, TUBGCP2, TYRO3, TYSND1, UACA, UAP1, UBA1,
UBALD2, UBC, UBE2E3, UBL5, UBTD1, UBXN6, UFC1, USP28, UXT, VAMP5, VASP, VAT1, VCAN, VCL, VEPH1, VKORC1L1, VRK3, VWA5A, WDR13, WDR18, WDR45, WWC3, WWTR1, XRCC4, YPEL5,
ZBTB38, ZBTB7C, ZDHHC14, ZFP36L1, ZNF134, ZNF41, ZNF493, ZNF787, ZNF823

Down-regulated or lower (562):
ABCA1, ABCD4, ABL2, ACAD8, ACOT2, ACTN1, ACTN4, ADAM23, ADAMTSL1, ADAR, ADD2, ADD3, AFDN, AGR2, AIG1, AIMP2, AKAP5, AKT1, ALDH1A1, ALKBH1, ALS2, AMOTL1, AMOTL2, AP3M2, APEX1,
APOBEC3C, APOBEC3D, APOBEC3G, APOBEC3H, APOL1, APOL6, APTX, ATG14, ATP2B1, ATP6V0A4, ATP6V1B2, ATP6V1H, ATP8B2, AUNIP, AZIN1, B3GAT1, B4GALT1, BACE2, BAG5, BAIAP2L1, BAZ1A, BBX, BCL2L2, BCL9L, BCOR,
BLTP3B, BMS1, BNIP3L, BTBD3, C12orf75, C3orf52, C8orf33, C8orf58, CACNG6, CACNG7, CACNG8, CALB2, CAMK2D, CAMK2N1, CAPN12, CAPN15, CAPRIN2, CARMIL1, CCAR2, CCDC137, CCDC25, CCDC51, CCDC59, CCDC80, CCDC85C,
CCND1, CCNK, CCR1, CCR5, CCRL2, CDC42EP3, CDCA4, CDCA7L, CDK15, CENPW, CFH, CFLAR, CGN, CHAF1B, CHAMP1, CHD1L, CHD4, CHD8, CILK1, CIRBP, CLN6, CLSTN3, CNN3, COL10A1, COL15A1,
COL27A1, CORO1C, CP, CPSF2, CPT2, CRPPA, CRYBG1, CSPP1, CTSH, CXXC5, CYP4F11, DAB2IP, DARS1, DCAF12, DCAF5, DDAH1, DDIT4, DDX24, DDX28, DDX39B, DDX60, DFFA, DHRS4, DHX16, DHX9,
DLK2, DLST, DLX1, DMTN, DNAL1, DNPEP, DPF3, DRAP1, DSPP, DTD1, DTL, DUSP6, E2F8, ECPAS, EDARADD, EEF1A2, EEF1D, EFNA5, EHD4, EIF2S1, EIF3C, EIF3D, EIF3E, ELFN1, EMC9,
EPS8, ERC2, ESPL1, ETV4, EXOSC9, EZR, F2RL1, F2RL2, FAM111A, FAM167A, FAM222B, FBXO41, FBXO9, FCF1, FHIP2B, FKBP4, FLNA, FLNB, FMN1, FMNL3, FOXA1, FOXJ2, FRK, FUS, FYB1,
FZD1, FZD7, GART, GBP1, GDAP1, GDF15, GEMIN5, GGH, GLIPR1, GLRX, GNG12, GNG2, GOLGA8B, GORAB, GPHN, GPR176, GTF2E2, H1-0, H2AP, HAPLN1, HEATR6, HEY1, HIVEP2, HLA-B, HLA-C,
HMGA2, HMGN3, HMGXB4, HNRNPC, HNRNPD, HNRNPF, HPS4, HSP90AB1, HSP90B1, HTR7, HUNK, IARS1, ID1, IER3, IFIH1, IGF2, IGFBP4, IL1RAPL1, INAFM2, INF2, INPP4B, INTS10, INVS, IQGAP2, IRF2BPL,
IRS2, ISG20L2, ISOC1, ITGA6, ITPRID2, JAG2, JCAD, JMJD4, JRK, KCTD10, KCTD3, KHNYN, KIAA0753, KIF26A, KIF4A, KLC1, KLF13, KLK6, KPNA1, KRT13, KRT19, L2HGDH, LACTB2, LAPTM5, LCA5,
LETM2, LGALS8, LIMK2, LMO4, LPAR4, LRP12, LRRK1, LY6E, MAMLD1, MAP3K5, MAPKAPK5, MAPRE2, MARCHF3, MARK3, MB, MBIP, MCM3, MCM4, MCM7, MDC1, MED28, MEF2C, METTL17, MEX3C, MGAM2,
MGME1, MGP, MICAL1, MICAL2, MMADHC, MOB3B, MOK, MRC2, MRPL49, MRPS18B, MRPS23, MSI1, MTHFD1, MXI1, MYEOV, MYH9, MYO1D, N4BP1, NAB2, NAF1, NAT10, NCOA6, NCOR2, NDFIP2, NDRG2,
NDST3, NECTIN1, NEDD1, NEDD4L, NEK11, NEO1, NES, NFE2L3, NFKB2, NFKBIA, NFX1, NGDN, NIP7, NMT2, NMU, NR5A2, NRIP1, NSD3, NT5DC1, NTM, NUDT16, NUP93, OAS3, OLFML2A, OPHN1,
OR51B5, OSBPL10, OSTF1, P4HA1, PA2G4, PABPC1, PABPN1, PARD3B, PARM1, PARP10, PARP12, PARP14, PATL1, PAWR, PCBP2, PCDH15, PCDHGC3, PCK2, PDCD1, PDE4A, PDE4D, PDE4DIP, PDE8B, PDIA3, PDPK1,
PELP1, PGK1, PHF23, PHGDH, PHIP, PIK3R1, PKP2, PLAAT4, PLCB1, PLEKHA5, PLEKHB2, PLK1, PLXNA1, PMAIP1, PMEPA1, PNMA2, PNN, POLD3, POLR3B, POLR3D, PPP1R12A, PPP1R3E, PPP2CB, PPP2R2A, PPP3CC,
PRDX5, PRICKLE1, PRKCD, PRMT5, PRMT6, PRND, PRPF39, PRPF8, PRR13, PRR3, PRSS23, PRTFDC1, PSMB9, PSME1, PSME2, PTBP2, PUF60, PXMP2, PYGL, R3HCC1, RAI14, RALGPS2, RALY, RASSF2, RBIS,
RBM25, RBM4, RCOR1, RCSD1, RFLNB, RFWD3, RGMA, RGS20, RHOBTB3, RIMKLA, RIMKLB, RIOX1, RIPK4, RNASE7, RND3, RNF145, RNPEP, RNPS1, RORA, RPL7, RPS6KA3, RRP7A, RSRC2, RTRAF, RUNX1,
S100P, SACK1H, SAMD9, SART1, SART3, SCFD1, SCG2, SCGB3A2, SCO1, SCRN1, SEC14L1, SEC14L3, SEPTIN11, SEPTIN9, SERPINA1, SERPINB9, SETDB2, SF1, SF3A1, SH2B3, SHB, SHOC1, SHROOM3, SIPA1L1, SIVA1,
SIX1, SLC16A9, SLC25A3, SLC2A1, SLC35F2, SLC39A9, SLC3A2, SLC7A1, SLC7A5, SLPI, SMAD3, SNRNP200, SNRPF, SNW1, SPATS2, SPATS2L, SPRY1, SSBP3, SSH1, SULF2, SUPT16H, SURF6, SYNGAP1, SYT8, SYTL5,
TADA3, TAOK3, TARDBP, TBC1D4, TBPL1, TBX18, TCERG1, TDG, TELO2, TEP1, TFCP2, TGFB2, TGM2, THYN1, TIGD2, TLK2, TMEM177, TMEM213, TMEM64, TNFSF4, TNRC18, TOM1L1, TOMM34, TOP1, TOP3A,
TPD52, TPM3, TRABD2A, TRAF3, TRIB3, TRIM21, TRIM55, TRIO, TRMT5, TRMT61A, TSC22D3, TSPYL4, TTC4, TXNL4B, UBE2L6, UBE2N, UGCG, UNG, URB1, USB1, USP37, USP51, USP7, UST, UTP20,
VCAM1, VPS37A, VPS37B, VTI1B, VXN, WDR20, WIPF2, WLS, WNT5A, WWP1, XIRP2, XPO7, YARS1, YLPM1, YWHAZ, ZBED3, ZBTB14, ZBTB24, ZBTB9, ZC3HAV1, ZDBF2, ZDHHC13, ZDHHC23, ZFP92, ZNF175,
ZNF281, ZNF322, ZNF35, ZNF395, ZNF484, ZNF510, ZNF608, ZNF618, ZNF697, ZNHIT6, ZPBP2, ZSCAN32

Set: GSE135352 6 V 3 NAPABUCASIN HUMAN
Study: GSE135352
